Set: PCA-4248
Species: Homo sapiens
Database: Enrichr library LINCS L1000 Chem Pert Consensus Sigs
Set type: genes differentially expressed after treatment with a drug or compound
Resource: https://maayanlab.cloud/sigcom-lincs/#/Download

Up-regulated or higher (247):
ACADVL, ACO2, ACSF2, ACSL3, ADAMTS5, AHCY, AKR1B10, ALDH1A1, AMDHD2, AMPH, ANO1, ANPEP, APLP2, ASPH, ATP5F1B, AZU1, B4GALT5, BAD, BPI, CADPS2, CAPN6, CBX6, CCL20, CCNG2, CD200,
CD320, CD74, CEACAM5, CEACAM6, CEACAM7, CEACAM8, CHSY1, CIAO3, CLEC11A, CLINT1, COL14A1, COL15A1, COMP, COX7A1, COX8A, CPNE1, CPSF1, CPT1A, CS, CSRP2, CTSA, CTSG, CX3CL1, CXCL1, CXCL12,
CXCL2, CXCL5, CXCL6, CXCL8, CYC1, CYCS, CYFIP2, CYP3A5, CYP4F3, DEFA5, DEFA6, DGAT1, DGLUCY, DHCR7, DLD, DNTT, E2F8, EDN3, EGFL6, ELANE, ELF3, EMILIN1, EMX2, ENPP2, ESPL1,
ETNK1, EYA1, FABP1, FABP6, FASN, FGF9, FGFR1, FGFR2, FGFR3, FOXG1, GAA, GAPDH, GGH, GNA11, GNAS, GOLGA8A, GPD1L, GPI, GPNMB, GRB10, GREM1, GSTA1, GSTA4, GSTP1, GULP1,
HDAC1, HLA-DPB1, HLA-DRA, HLA-DRB1, HOXC6, IARS2, IDH2, IGFBP2, INSR, INTS3, IRAK3, ISYNA1, JMJD6, KRT20, LGALS4, LGR4, LIG1, LPIN1, LRBA, LRRFIP1, LTBP3, LY6E, LY75, MAB21L2, MAEA,
MAGEA1, MAGEA12, MAGEA3, MAGEA6, MAN1A1, MCAM, MDK, MECOM, MEOX1, MEOX2, MGAM, MID1, MLF2, MMP12, MMP16, MMP3, MMP9, MSX1, MTUS1, MUC4, MXRA7, MYBL2, MYO5C, NBEA, NBEAL2,
NCK2, NDUFA10, NDUFA5, NDUFV1, NF2, NFATC3, NFATC4, NIPSNAP2, NOVA1, NR2F6, NRN1, NUP43, OAT, OLFM4, PAN2, PCBP2, PCK1, PCLO, PCOLCE, PCOLCE2, PCP4, PEG10, PENK, PFN2, PIK3C2B,
PILRB, PLAGL1, PLPP3, PLXNA1, PLXNB1, POU4F1, PPP1CA, PRAME, PRKCSH, PROM1, PRR15L, PRTN3, PSCA, PSD3, PSMB8, PUF60, PXDN, QPCT, RAB13, RAG1, RALGPS1, RASA4, REG1A, REG3A, RGS3,
RUFY2, RUNX1T1, SCAND1, SCML1, SCNN1A, SDC4, SELE, SFRP1, SLC1A1, SLC25A1, SLC26A3, SLIT3, SMAD1, SORL1, SPINK1, SPINT1, SRPX, SST, STEAP1, STK10, STK32B, STX1A, SULT1C2, TAC1, TAP1,
TCIM, TECR, TFF1, TJP3, TKTL1, TMX4, TNC, TNFRSF10B, TRIM2, TRRAP, TSPYL5, TWSG1, TXLNA, UBE2E3, UCHL1, UCKL1, UQCRC1, VCAM1, VPS51, ZCCHC14, ZEB2, ZNF107

Down-regulated or lower (244):
ABCA1 ABCG1 ACADL ACTA1 ADAM28 ADAP2 ADARB1 ADM AIF1 AIM2 AKR1C3 ALCAM ALOX5AP AMIGO2 ANOS1 ANXA1 APOC1 AQP3 ARHGDIB ARHGEF3 ASGR2 AVPI1 AXL BASP1 BLVRB
C1QA C1QB C3 C4BPA CACYBP CADM1 CAMK2N1 CASP1 CASP10 CAVIN1 CD14 CD163 CD3D CD48 CD55 CD86 CDA CEMIP CHST15 CKM CLEC2B CNPY3 COLEC12 COQ8A CORO1C
CPA3 CPB1 CPM CRIP1 CSDE1 CSRP1 CST1 CTH CX3CR1 CXADR DDX10 DEGS1 DENND1B DKK1 DNAJB9 DNAJC12 DNAJC6 DYRK3 EIF5 ELL2 EVI2A F3 FABP7 FBP1 FCER1A
FCGR2A FCGR2B FCGR2C FGL2 FOLR1 FPR3 FRMD4B FST GADD45A GALNT6 GAP43 GFAP GGPS1 GLIPR1 GMFB GMFG GNAI1 GNAQ GNLY GPRC5A GRIA2 GSDME GSTO1 GZMA HACD1
HERPUD1 HEY1 HOMER2 HOPX HPGDS HSPA6 HSPA8 ID1 ID3 IFI16 IFI27 IFI44 IFI44L IFIT1 IFIT3 IFITM1 IGFBP4 IGFBP6 IGSF1 IGSF6 IL7R ISG15 ITM2A ITPRID2 IVNS1ABP
KLHDC8A KLK10 KRT10 KRT17 KRT6A LAMP5 LAPTM5 LBH LEF1 LGALS8 LMO3 LRRC8D LST1 LXN LY96 LYPD3 MAN2A1 MAOB MAP3K5 MAP7 METRN MFNG MICAL2 MLLT3 MMP11
MS4A4A MS4A6A MSR1 MT1M MTMR2 MYL1 NAV3 NEFH NELL2 NINJ2 NNMT NR2F1 NTS NUAK1 NVL ODC1 P2RX5 P3H2 PARP2 PDLIM1 PDLIM3 PECR PELI1 PGBD5 PIEZO2
PLAA PLEK2 PMP2 PODXL PRKCQ PSTPIP2 PTPRZ1 PTTG1IP PUM3 RAB33A RAD51C RARRES2 RBM34 RBP1 RCBTB2 REEP5 RGS10 RHOB RHOBTB3 RHOH RNASE6 RND3 RPF1 RSL1D1 RTN2
SAMSN1 SCEL SCGB2A1 SCGB2A2 SFRP4 SIK1 SLC1A3 SLC30A1 SLC39A8 SLN SLPI SNX10 SOWAHC SPOCK2 SSBP2 STAM TAGLN TAL1 TBCE TEK TGFBR2 TLK2 TM6SF1 TMEM45A TMOD1
TNNC1 TNNT1 TOMM20 TOR4A TPPP3 TPSAB1 TPSB2 TRIM37 TTN TUFT1 TYROBP UCP2 USP7 VAMP8 VSIG4 WDR7 YME1L1 ZEB1 ZIC1
